Organism: Homo sapiens
Source: Harmonizome dataset Tahoe Therapeutics Tahoe 100M Perturbation Atlas
Set type: drug perturbation
Association: gene-drug perturbation associations by differential expression of gene following drug perturbation
Measurement: gene expression by RNA-seq

Increased expression (100):
PTMA, VCL, RPS3, EGR1, HSP90AB1, RPS12, HSP90AA1, APLP2, KCNMA1, RPL37A, MT2A, SERPINE1, WSB1, ZSWIM6, EIF1, INTS6, RPL35A, CALM1, SAMD4B, RACK1, FTL, GARS1, AP2B1, ANKRD11, ELL2,
NFKBIA, SMG1, DDIT4, PLEKHG2, BRD2, SUPT5H, SPAG9, MYO1E, TLN1, RPS17, HSP90B1, NAP1L1, EIF2S2, ICAM1, SQSTM1, PTP4A2, HIVEP2, PABPC1, ADM, RAB7A, LRRFIP1, SRRM2, GPBP1, ERRFI1, OGA,
STC2, RPL4, PRRC2C, ABTB2, VIM, KTN1, ANGPTL4, AKAP12, BIRC3, TAX1BP1, PDGFA, RPL11, EDN1, SESN2, P4HB, CSNK1A1, YBX1, HLA-A, DSCAM, LRRC49, RABGEF1, PPFIA1, MAP1B, B2M, RPL26,
RPS8, EPRS1, ARIH1, ENO1, LIMA1, HDAC9, BLZF1, HLA-B, RSU1, HDLBP, COG5, EIF5B, RPL5, AKAP9, NFAT5, ARPC2, MCTP1, JAK1, ATF4, SCFD1, TMSB10, JUN, TAF1D, CAPZB, PKM

Decreased expression (100):
- GAPDH (glyceraldehyde-3-phosphate dehydrogenase)
- AHNAK (AHNAK nucleoprotein)
- RPS16 (ribosomal protein S16)
- CD44 (CD44 molecule (IN blood group))
- SLC35F3 (solute carrier family 35 member F3)
- DST (dystonin)
- FBL (fibrillarin rRNA 2'-O-methyltransferase)
- PTPN14 (protein tyrosine phosphatase non-receptor type 14)
- ACTN4 (actinin alpha 4)
- KCNQ5 (potassium voltage-gated channel subfamily Q member 5)
- MYOF (myoferlin)
- TBC1D8 (TBC1 domain family member 8)
- EEPD1 (endonuclease/exonuclease/phosphatase family domain containing 1)
- ASAP1 (ArfGAP with SH3 domain, ankyrin repeat and PH domain 1)
- AFAP1 (actin filament associated protein 1)
- SBF2 (SET binding factor 2)
- EHBP1 (EH domain binding protein 1)
- SDK1 (sidekick cell adhesion molecule 1)
- EGFR (epidermal growth factor receptor)
- IGF1R (insulin like growth factor 1 receptor)
- UBASH3B (ubiquitin associated and SH3 domain containing B)
- THSD4 (thrombospondin type 1 domain containing 4)
- TANC2 (tetratricopeptide repeat, ankyrin repeat and coiled-coil containing 2)
- TMEM123 (transmembrane protein 123)
- IMMP2L (inner mitochondrial membrane peptidase subunit 2)
- UTRN (utrophin)
- EIF4G2 (eukaryotic translation initiation factor 4 gamma 2)
- RNF220 (ring finger protein 220)
- PTK2 (protein tyrosine kinase 2)
- SFTPA2 (surfactant protein A2)
- ANXA2 (annexin A2)
- ZNF780B (zinc finger protein 780B)
- SEMA4B (semaphorin 4B)
- MACF1 (microtubule actin crosslinking factor 1)
- HMGA2 (high mobility group AT-hook 2)
- TCF12 (transcription factor 12)
- CARD18 (caspase recruitment domain family member 18)
- MYO10 (myosin X)
- ARID1B (AT-rich interaction domain 1B)
- NT5E (5'-nucleotidase ecto)
- MEF2A (myocyte enhancer factor 2A)
- TNS3 (tensin 3)
- CDK6 (cyclin dependent kinase 6)
- TBL1XR1 (TBL1X/Y related 1)
- UACA (uveal autoantigen with coiled-coil domains and ankyrin repeats)
- PHLDA1 (pleckstrin homology like domain family A member 1)
- ADGRG6 (adhesion G protein-coupled receptor G6)
- ACTG1 (actin gamma 1)
- EXOC4 (exocyst complex component 4)
- LARP1 (La ribonucleoprotein 1, translational regulator)
- EFNA5 (ephrin A5)
- PITPNC1 (phosphatidylinositol transfer protein cytoplasmic 1)
- CENPF (centromere protein F)
- HPCAL1 (hippocalcin like 1)
- LPP (LIM domain containing preferred translocation partner in lipoma)
- NHSL1 (NHS like 1)
- AGAP1 (ArfGAP with GTPase domain, ankyrin repeat and PH domain 1)
- SMYD3 (SET and MYND domain containing 3)
- TUBB (tubulin beta class I)
- DDAH1 (dimethylarginine dimethylaminohydrolase 1)
- KMT2A (lysine methyltransferase 2A)
- MED13L (mediator complex subunit 13L)
- BMERB1 (bMERB domain containing 1)
- TXNRD1 (thioredoxin reductase 1)
- ANTXR2 (ANTXR cell adhesion molecule 2)
- PHF14 (PHD finger protein 14)
- ATG7 (autophagy related 7)
- ARHGEF28 (Rho guanine nucleotide exchange factor 28)
- CTSD (cathepsin D)
- TBC1D5 (TBC1 domain family member 5)
- APP (amyloid beta precursor protein)
- NFIA (nuclear factor I A)
- RPLP0 (ribosomal protein lateral stalk subunit P0)
- RHPN2 (rhophilin Rho GTPase binding protein 2)
- ARB2A (ARB2 cotranscriptional regulator A)
- CDKAL1 (CDKAL1 threonylcarbamoyladenosine tRNA methylthiotransferase)
- PRSS23 (serine protease 23)
- NXN (nucleoredoxin)
- ZZZ3 (zinc finger ZZ-type containing 3)
- SYNCRIP (synaptotagmin binding cytoplasmic RNA interacting protein)
- TUBA1B (tubulin alpha 1b)
- DIAPH2 (diaphanous related formin 2)
- CD109 (CD109 molecule)
- FAT1 (FAT atypical cadherin 1)
- IGF2R (insulin like growth factor 2 receptor)
- YWHAQ (tyrosine 3-monooxygenase/tryptophan 5-monooxygenase activation protein theta)
- RPTOR (regulatory associated protein of MTOR complex 1)
- CDK19 (cyclin dependent kinase 19)
- TRIO (trio Rho guanine nucleotide exchange factor)
- PTPRK (protein tyrosine phosphatase receptor type K)
- STXBP5 (syntaxin binding protein 5)
- DOCK5 (dedicator of cytokinesis 5)
- RERE (arginine-glutamic acid dipeptide repeats)
- ANTXR1 (ANTXR cell adhesion molecule 1)
- CEP170 (centrosomal protein 170)
- MAP3K20 (mitogen-activated protein kinase kinase kinase 20)
- VPS13B (vacuolar protein sorting 13 homolog B)
- DENND5B (DENN domain containing 5B)
- REV3L (REV3 like, DNA directed polymerase zeta catalytic subunit)
- LRPPRC (leucine rich pentatricopeptide repeat containing)

Gene list: SBI-0640756_PANC-1
SBI-0640756 perturbation in PANC-1 cell line (Tahoe Therapeutics)
